Organism: Homo sapiens
Source: Harmonizome dataset CMAP Signatures of Differentially Expressed Genes for Small Molecules
Set type: small molecule perturbation
Association: gene-small molecule associations by differential expression of gene following small molecule perturbation
Measurement: gene expression by microarray

Increased expression (98):
RAB6A, PTPN21, DPF1, ARHGDIA, ATF6B, POLL, FCF1, NDP, SLC66A1, KDM5A, SLC5A3, ARL2BP, YY2, OAS1, GPD2, SGCD, MST1L, ADAM28, GM2A, PTPN11, RGS4, GABBR2, CLCN4, CHM, ATP8A1,
ANKRD26, EGFR, TNFRSF11B, GAD2, PLXND1, FKBP10, C11orf16, DESI2, SCAPER, ST7L, PHOX2B, NPM3, RNF6, NF1, ZEB1, GAB1, TRIM23, TAF15, FBXO22, SHANK1, TAF6L, FGF1, SKP2, IRF4, AP2B1,
LPIN1, LMAN1, PKN2, BTNL3, RAD23B, DNAH17, ACRV1, DRD5, COL6A1, SCN11A, PDGFA, APP, NDUFAF5, SLC2A3, KIDINS220, SNX13, NBR2, CALU, ARC, HAL, HSP90B1, LIMK2, HMGCS1, SOS2, NOTCH4,
PIP5K1A, PICALM, PCDHB13, PHF20, PLK4, SELPLG, GPR19, PBX2, DKFZP434C153, ST8SIA4, EGR1, NXT2, SLCO2A1, POU5F1B, MET, BBC3, KAT6A, BUB1, GPR27, PARP6, STK16, ALDH1L1, MMP14

Decreased expression (97):
- ACVR2B (activin A receptor type 2B)
- PPCDC (phosphopantothenoylcysteine decarboxylase)
- DSPP (dentin sialophosphoprotein)
- CYP2W1 (cytochrome P450 family 2 subfamily W member 1)
- RFWD3 (ring finger and WD repeat domain 3)
- TNFSF15 (TNF superfamily member 15)
- CYP27A1 (cytochrome P450 family 27 subfamily A member 1)
- TAOK1 (TAO kinase 1)
- WDR6 (WD repeat domain 6)
- DEPTOR (DEP domain containing MTOR interacting protein)
- NACA4P (NACA family member 4, pseudogene)
- NPIPB15 (nuclear pore complex interacting protein family member B15)
- AIPL1 (AIP like 1 HSP90 co-chaperone)
- DIP2A (DIP2 acetate--CoA ligase A)
- SUZ12P1 (SUZ12 pseudogene 1)
- APBB3 (amyloid beta precursor protein binding family B member 3)
- MRNIP (MRN complex interacting protein)
- CEP41 (centrosomal protein 41)
- PAK3 (p21 (RAC1) activated kinase 3)
- CCDC106 (coiled-coil domain containing 106)
- NPFFR1 (neuropeptide FF receptor 1)
- ZNF551 (zinc finger protein 551)
- RPS14P3 (ribosomal protein S14 pseudogene 3)
- TEP1 (telomerase associated protein 1)
- CACNA2D2 (calcium voltage-gated channel auxiliary subunit alpha2delta 2)
- IFT22 (intraflagellar transport 22)
- UBQLN4 (ubiquilin 4)
- MRPL44 (mitochondrial ribosomal protein L44)
- ALPK1 (alpha kinase 1)
- CHAC1 (ChaC glutathione specific gamma-glutamylcyclotransferase 1)
- CEP295 (centrosomal protein 295)
- ZNF611 (zinc finger protein 611)
- SCEL (sciellin)
- MYO1D (myosin ID)
- ECM1 (extracellular matrix protein 1)
- TRIM45 (tripartite motif containing 45)
- RNF122 (ring finger protein 122)
- LYL1 (LYL1 basic helix-loop-helix family member)
- SLC9A5 (solute carrier family 9 member A5)
- NDUFA7 (NADH:ubiquinone oxidoreductase subunit A7)
- SUN2 (Sad1 and UNC84 domain containing 2)
- SYT17 (synaptotagmin 17)
- ZNF749 (zinc finger protein 749)
- RALGPS2 (Ral GEF with PH domain and SH3 binding motif 2)
- GABBR1 (gamma-aminobutyric acid type B receptor subunit 1)
- GLB1L (galactosidase beta 1 like)
- PLAC8 (placenta associated 8)
- CAPN15 (calpain 15)
- GIT1 (GIT ArfGAP 1)
- ARPIN (actin related protein 2/3 complex inhibitor)
- RNF125 (ring finger protein 125)
- TIMM50 (translocase of inner mitochondrial membrane 50)
- ANP32A-IT1 (ANP32A intronic transcript 1)
- REL (REL proto-oncogene, NF-kB subunit)
- ZNF426 (zinc finger protein 426)
- PRRG4 (proline rich and Gla domain 4)
- SELENOP (selenoprotein P)
- TMEM121 (transmembrane protein 121)
- FAAP100 (FA core complex associated protein 100)
- TGFB3 (transforming growth factor beta 3)
- ZNF276 (zinc finger protein 276)
- GINS4 (GINS complex subunit 4)
- H3C2 (H3 clustered histone 2)
- CLCN6 (Cl-/H+ antiporter 6)
- LOC390998
- TINAGL1 (tubulointerstitial nephritis antigen like 1)
- PLXNA3 (plexin A3)
- CLSPN (claspin)
- CISH (cytokine inducible SH2 containing protein)
- FKRP (fukutin related protein)
- GSTT1 (glutathione S-transferase theta 1)
- FBXO2 (F-box protein 2)
- CGREF1 (cell growth regulator with EF-hand domain 1)
- LOC202181
- GTF2H3 (general transcription factor IIH subunit 3)
- XRCC2 (X-ray repair cross complementing 2)
- CARHSP1 (calcium regulated heat stable protein 1)
- RCBTB2 (RCC1 and BTB domain containing protein 2)
- ZNF721 (zinc finger protein 721)
- TRMT2B (tRNA methyltransferase 2B)
- ARHGEF1 (Rho guanine nucleotide exchange factor 1)
- ZNF652 (zinc finger protein 652)
- KLF3 (KLF transcription factor 3)
- RPS21 (ribosomal protein S21)
- ZNF264 (zinc finger protein 264)
- MFGE8 (milk fat globule EGF and factor V/VIII domain containing)
- STX1A (syntaxin 1A)
- GRTP1 (growth hormone regulated TBC protein 1)
- ZNF160 (zinc finger protein 160)
- GUSBP3 (GUSB pseudogene 3)
- CMKLR2 (chemerin chemokine-like receptor 2)
- IFIT3 (interferon induced protein with tetratricopeptide repeats 3)
- RELB (RELB proto-oncogene, NF-kB subunit)
- PC (pyruvate carboxylase)
- LRRC37A3 (leucine rich repeat containing 37 member A3)
- OGDHL (oxoglutarate dehydrogenase L)
- BAHCC1 (BAH domain and coiled-coil containing 1)

Gene set: heliotrine-3717
